RMC-6236_SW 900
Homo sapiens, Harmonizome dataset Tahoe Therapeutics Tahoe 100M Perturbation Atlas

RMC-6236 perturbation in SW 900 cell line (Tahoe Therapeutics)

Set type: drug perturbation
Association: gene-drug perturbation associations by differential expression of gene following drug perturbation
Measurement: gene expression by RNA-seq

Increased expression (100):
FTH1, STC2, SFTPA2, HSP90AA1, ZSWIM6, PLIN2, B2M, LIMCH1, HIVEP2, HMGA2, NRG1, AKAP12, RFX2, ERRFI1, SEMA4A, NFATC2, SLC5A3, LOC102724023, KCNMA1, CRIM1, ATP2B1, PLOD2, MYOF, FOSB, PPP1R15A,
CAMK1D, AGPAT4, LMNA, TIPARP, EFNA5, MRPS6, FAT1, TCIM, DSTN, TMSB4X, MYADM, NPM1, FAM107B, IFI44L, ATF3, LYST, NFE2L2, HERC4, PAG1, CTSB, LOXL2, AEBP2, INTS6, NFE2L1, DYRK3,
TXNIP, RASAL2, CDH11, FBN1, FAM13A, SOX5, SGMS2, SOX4, IFI6, VEGFA, SLC35F3, LAMB3, EMP1, MBNL1, ATP1B1, ANKRD28, EGFR, IMMP2L, LRMDA, CTBP2, PITPNC1, ZFP36L1, GPR176, BNIP3L, NXN,
NR3C1, GPATCH2L, AHRR, CNIH3, CCSER1, TFPI2, NALF1, ENO2, HLA-E, ARHGAP35, UBASH3B, ATF6, IRS2, SOX9, ZHX2, POU2F2, DUSP6, ENO1, ZBTB1, RPS27, ETS1, RUNX1, CRTAC1, ABR, FHIT

Decreased expression (100):
- GAPDH (glyceraldehyde-3-phosphate dehydrogenase)
- PTGS2 (prostaglandin-endoperoxide synthase 2)
- HIF1A (hypoxia inducible factor 1 subunit alpha)
- FN1 (fibronectin 1)
- PABPC1 (poly(A) binding protein cytoplasmic 1)
- VCL (vinculin)
- EXT1 (exostosin glycosyltransferase 1)
- RTN4 (reticulon 4)
- RBM39 (RNA binding motif protein 39)
- SQSTM1 (sequestosome 1)
- NAMPT (nicotinamide phosphoribosyltransferase)
- OGA (O-GlcNAcase)
- DST (dystonin)
- OSMR (oncostatin M receptor)
- ERO1A (endoplasmic reticulum oxidoreductase 1 alpha)
- VMP1 (vacuole membrane protein 1)
- HSPA5 (heat shock protein family A (Hsp70) member 5)
- SCD (stearoyl-CoA desaturase)
- NRP1 (neuropilin 1)
- KMT2E (lysine methyltransferase 2E (inactive))
- CENPF (centromere protein F)
- UBR5 (ubiquitin protein ligase E3 component n-recognin 5)
- ARID4B (AT-rich interaction domain 4B)
- AHR (aryl hydrocarbon receptor)
- TXNRD1 (thioredoxin reductase 1)
- COPA (coat protein complex I subunit alpha)
- HNRNPA2B1 (heterogeneous nuclear ribonucleoprotein A2/B1)
- EPS8 (EGFR pathway substrate 8, signaling adaptor)
- MAP4K4 (mitogen-activated protein kinase kinase kinase kinase 4)
- SMOX (spermine oxidase)
- BIRC6 (baculoviral IAP repeat containing 6)
- SPAG9 (sperm associated antigen 9)
- MKI67 (marker of proliferation Ki-67)
- UBE2H (ubiquitin conjugating enzyme E2 H)
- RPS6 (ribosomal protein S6)
- RUNX2 (RUNX family transcription factor 2)
- NRIP1 (nuclear receptor interacting protein 1)
- GPCPD1 (glycerophosphocholine phosphodiesterase 1)
- B4GALT5 (beta-1,4-galactosyltransferase 5)
- PTPN12 (protein tyrosine phosphatase non-receptor type 12)
- TBL1XR1 (TBL1X/Y related 1)
- ETNK1 (ethanolamine kinase 1)
- WAC (WW domain containing adaptor with coiled-coil)
- ZNF292 (zinc finger protein 292)
- MKLN1 (muskelin 1)
- PUM2 (pumilio RNA binding family member 2)
- JMJD1C (jumonji domain containing 1C)
- FNBP1 (formin binding protein 1)
- ITGA2 (integrin subunit alpha 2)
- TM9SF3 (transmembrane 9 superfamily member 3)
- MARCHF6 (membrane associated ring-CH-type finger 6)
- POLR2A (RNA polymerase II subunit A)
- SEC31A (SEC31 homolog A, COPII component)
- ITGB1 (integrin subunit beta 1)
- GLIS3 (GLIS family zinc finger 3)
- NEK7 (NIMA related kinase 7)
- RICTOR (RPTOR independent companion of MTOR complex 2)
- ADD3 (adducin 3)
- ACBD3 (acyl-CoA binding domain containing 3)
- MAP3K2 (mitogen-activated protein kinase kinase kinase 2)
- RAB1A (RAB1A, member RAS oncogene family)
- FNDC3B (fibronectin type III domain containing 3B)
- KMT2C (lysine methyltransferase 2C)
- PLEKHB2 (pleckstrin homology domain containing B2)
- LCORL (ligand dependent nuclear receptor corepressor like)
- TENT2 (terminal nucleotidyltransferase 2)
- AP3B1 (adaptor related protein complex 3 subunit beta 1)
- WDR45B (WD repeat domain 45B)
- SETD5 (SET domain containing 5)
- ACTN4 (actinin alpha 4)
- ABCA1 (ATP binding cassette subfamily A member 1)
- NPC1 (NPC intracellular cholesterol transporter 1)
- KDM5B (lysine demethylase 5B)
- PTBP3 (polypyrimidine tract binding protein 3)
- AOPEP (aminopeptidase O (putative))
- SEPTIN7 (septin 7)
- ASPM (assembly factor for spindle microtubules)
- RNF145 (ring finger protein 145)
- MBD5 (methyl-CpG binding domain protein 5)
- PELO (pelota mRNA surveillance and ribosome rescue factor)
- SUCO (SUN domain containing ossification factor)
- PLEKHA5 (pleckstrin homology domain containing A5)
- TOP2A (DNA topoisomerase II alpha)
- RBPJ (recombination signal binding protein for immunoglobulin kappa J region)
- PALLD (palladin, cytoskeletal associated protein)
- YWHAZ (tyrosine 3-monooxygenase/tryptophan 5-monooxygenase activation protein zeta)
- WDR26 (WD repeat domain 26)
- MIS18BP1 (MIS18 binding protein 1)
- NUP58 (nucleoporin 58)
- PSME4 (proteasome activator subunit 4)
- MYH9 (myosin heavy chain 9)
- SPRED2 (sprouty related EVH1 domain containing 2)
- NPEPPS (aminopeptidase puromycin sensitive)
- GNAS (GNAS complex locus)
- HS2ST1 (heparan sulfate 2-O-sulfotransferase 1)
- RBM25 (RNA binding motif protein 25)
- CD44 (CD44 molecule (IN blood group))
- FBXW11 (F-box and WD repeat domain containing 11)
- RHEB (Ras homolog, mTORC1 binding)
- PAFAH1B1 (platelet activating factor acetylhydrolase 1b regulatory subunit 1)
